Cell-essential genes in NCI-H1437
Homo sapiens, BioGRID ORCS

To identify gene hits at an FDR < 0.05, ORCS estimated FDRs for the CERES Avana dataset using customized gold-standard positive and negative sets of genes. The custom positive set included genes essential in at least 90% of cell lines in both the CERES Avana dataset (PMID:29083409) and the 10 lines included in Bertomeu et al. (PMID:29038160). The custom negative set included genes essential in zero cell lines from one of the two datasets and in <=10% of the other dataset.

Cells: NCI-H1437 (Lung Adenocarcinoma Cell Line)
Setup: Timecourse, 21 Days
Phenotype: cell proliferation
Library: Avana (CRISPRn, knockout, Cas9)
Format: Pool, negative selection
Genes scored: 17670
Analysis: CERES
Hit criterion: Score.2 (FDR) < 0.05
Study: Meyers RM (2017), PMID 29083409

Hits (2234):
SS18L2, LSM2, PSMB3, WEE1, TXNL4A, RAN, PSMA6, TBC1D3C, CDK1, YARS1, PSMD14, SNRPD1, SARS1, PSMA1, MMS22L, MAK16, DYNLRB1, RPS11, RPS20, TOP2A, PSMD7, SNRNP200, POLR2L, RRM2, SNAPC3,
PAFAH1B1, ESPL1, PSMA3, EIF2S1, RPL23, TARS1, NDC80, PCNA, BUB3, RBM22, VPS25, INTS11, RPL4, RPL18, PSMB6, CDC45, RPL37, MYC, POLR3A, COPB1, POLR1C, DONSON, DBR1, WDR43, KPNB1,
PSMA2, PRPF19, PHF5A, SNRPF, LTO1, RPL27, RUVBL1, SF1, ANKLE2, SRSF2, SMU1, MED30, AIRIM, ATP6V1B2, CDC23, EIF4A1, SF3B5, ANAPC11, VCP, TRMT112, CDC27, EEF2, DDB1, NUF2, PRPF8,
CDC16, SOD1, PSMB5, RFC3, CLNS1A, XPO1, COPS6, ETF1, WDR82, RPS6, CCT3, CHAF1B, TUBB, GUK1, YRDC, SPC24, BUD31, RRM1, POLR2I, LUC7L3, TRNT1, ELOB, RPL24, RPL12, SRSF7,
AARS1, KIF11, NARS1, CDC5L, LYRM4, PRELID1, RPS29, SF3A1, MARS2, PUF60, DDX47, FARSB, RPL9, NEDD1, DHX37, CDCA8, DHX33, NIP7, POLR2B, GINS2, DPAGT1, ZMAT2, INTS9, POLR2E, UTP15,
EIF3A, RPS9, PDRG1, POLD3, ALG11, CPSF4, ATP6V0C, PSMA7, AURKB, COPA, POLR2A, POLR2J, HAUS1, SEC13, ARL2, TSR1, HNRNPK, THAP1, YJU2, XAB2, EXOSC8, SMC2, OSGEP, WBP11, CHMP6,
RNGTT, CENPW, DDX55, PSMD6, CDC123, CCNA2, ISCU, CDK7, DUT, GPN2, PWP2, LRR1, NOC3L, DTL, POLR3B, NOP58, FAU, PRPF38A, PPWD1, NIFK, SF3B4, UTP4, BRF2, GINS1, TRAPPC1,
PFDN2, COPB2, AURKA, POLR3H, POP5, RPS24, MIS18BP1, GSPT1, TRRAP, PSMC3, DHX8, CRNKL1, TCP1, TRAPPC3, MCM5, SAP30BP, RPA1, RPS13, FCF1, PRMT5, EIF3G, WDR18, NOC4L, BYSL, RSL24D1,
POLR3F, PRC1, COPE, ATP6V1F, RABGGTB, PCBP1, NUDT21, POLR1A, SNRPB, NFS1, NELFB, PPP2CA, LSM8, MRPL21, URB1, SAE1, CTCF, DNAJC17, NUP43, CENPN, RACK1, RPAIN, MED8, WDR75, TBCB,
SFPQ, CCT4, PSMA4, SNRPA1, CLTC, XRCC6, RUVBL2, DDX56, HAUS5, SRSF11, U2AF2, SBNO1, PRPF31, PSMG4, PPP2R1A, MDN1, NCAPD3, SEC61A1, WDR74, PSMA5, CHD4, RPL27A, POLR2D, CPSF1, NAE1,
SF3A3, RBM25, ZPR1, ACTL6A, LONP1, RCC1, TUT1, MASTL, CARS1, ALDOA, DHX15, H3C15, SUPV3L1, ECD, BIRC5, PELP1, PSMD3, HSPA9, CHERP, GEMIN5, TUBG1, COPS5, SUPT6H, PRELID3B, CHEK1,
CDC20, YARS2, POLR2C, NCAPG, SRBD1, SNRPE, EIF2B3, NAA50, PRIM1, TIMM10, RPL32, MTBP, SNAPC2, NDUFS5, SF3B3, PHB1, NCAPG2, RPS28, POLA2, GAPDH, PSMB4, CDAN1, DHDDS, NUP133, XRN2,
SNRPG, MED11, CWC22, RPS15A, ATP1A1, UBTF, SNU13, TUBGCP2, FBL, TRIAP1, HARS1, RPL14, SF3A2, NOL10, NEDD8, MCM7, WNK1, WDR77, TONSL, NACA, EIF3I, DDX10, MRPL49, SSU72, POLR2G,
RFC2, RABGGTA, ZNF830, TIMELESS, ATP2A2, LETM1, EIF1AD, ERH, RPL7A, SPOUT1, RMP64, RPL18A, RPL10A, COPS4, UBE2M, EXOSC4, SPC25, CENPK, RPLP0, TBC1D3H, MED1, RPS27A, SCAP, SUPT5H, RPS19,
TOP3A, MARS1, NCBP2, DAD1, MED4, LRPPRC, RPL8, RPS16, SRP54, EIF3CL, CLP1, CACTIN, TXN, NCAPH2, GRPEL1, SSRP1, FDXR, CRCP, SNRPD2, PMPCB, SDE2, COPG1, ROMO1, CYCS, NAA15,
HNRNPH1, UBL5, PSMC5, BUD23, ISY1, SLC39A7, METTL16, TOMM22, IPO7, RAE1, POLE2, KARS1, TAF6, SNRPC, GNL2, RARS2, NUP85, RPL5, NLE1, CNOT3, RPL19, PSMD13, QARS1, EPRS1, NUP93,
POLR3K, CIAO3, RPL7, SNRNP25, GPN1, ZNHIT2, UBA2, DDX49, KIF23, MTREX, ORC6, CUL2, SF3B1, CDC6, ANAPC2, MRPL18, HJURP, YKT6, RPA2, PRPF38B, PPIL1, TPX2, NUTF2, RPL11, AFG2B,
DYNC1H1, WDR12, PFDN1, PABPN1, SBDS, ICE1, CHCHD4, COPS3, IMP4, NOP2, PCBP2, POLE, PSMB2, IMP3, RPL31, INTS5, DDX54, ZBTB11, ATP6V0B, MRPL43, SLU7, DTYMK, PCF11, CKAP5, PFDN6,
CENATAC, RACGAP1, ARIH1, RPL17, SNAPC5, HNRNPC, MIS18A, DCTN6, FBXO5, INTS1, THOC7, DNM2, SGO1, ECT2, EIF5, PAXBP1, HSPA5, RNMT, SGF29, HAUS6, WDR5, SNAPC1, MRPL33, DNAJC9, PSMC2,
RSL1D1, HINFP, DYNC1I2, EIF3B, RIC1, MRPL16, PLK1, PMPCA, CTDP1, SKA3, BUB1B, DDX41, ATP6V1A, UPF2, CCT2, UBE2I, TTC27, WDHD1, USP36, RPP21, CYC1, EXOSC6, CDCA5, LSM7, NOP10,
RAD21, VHL, SARS2, ANAPC4, GTPBP4, EIF3M, CDC7, MTPAP, RRP12, SNRNP70, CSE1L, UQCRFS1, SNRNP27, POLR1B, NSA2, CHMP5, SMG1, GTF3A, PABPC1, NCBP1, SACM1L, SON, RPS14, RPL35, CDK9,
NDUFA8, MRPL39, RBM39, GPS1, PPP1R10, SRSF3, ZMAT5, SRRM1, INTS4, PAK1IP1, TAMM41, MRPL14, NUS1, BRD4, POLR2K, UQCRC2, POLD1, RFT1, NMT1, NOL9, PSMC6, U2AF1, CHMP2A, RBBP8, CFAP298,
RAD17, SEH1L, UBE2L3, EIF5A, MRPS6, PMF1, RPS18, MCM3AP, UBA3, DARS1, CSTF1, PKMYT1, MCM4, NMD3, PDCD2, RNPC3, USP5, OIP5, UBR4, WDR55, NSF, ATP6V1G1, NDUFA11, PSMD4, CAPZB,
KRR1, KRI1, MRPL4, PNPT1, RPAP1, TARS2, CFLAR, NOP56, TMED7, MTG2, SLC25A26, VARS1, GARS1, TTI2, RPA3, EIF3E, MTOR, GTF2B, MCM2, IK, EXOSC5, SCD, GTF2A2, SRSF1, THOC1,
MRPL10, METTL14, CSNK2B, CHAF1A, USPL1, GGPS1, PSMB7, GNB1L, CDT1, IARS1, SENP6, RAD9A, ABCE1, ATP5F1B, GFM1, RPL3, NDUFS1, ANAPC15, UTP20, UQCRC1, TRAPPC11, BORA, DHPS, CCNH, COX7C,
NUP88, SOD2, CDC37, AHCTF1, HSPD1, CCNB1, RCL1, SLC7A6OS, SNRPD3, MRPS7, IPO11, IPO13, RPL13, WARS1, TAF1C, CCDC86, INCENP, TOMM40, BMS1, RPS3, SRP14, TFAM, EFTUD2, HSPE1, RPS8,
RANGAP1, RAB6A, MRPL15, MRPS12, MAD2L1, SYMPK, AFG3L2, KANSL3, ATP5F1D, RPL23A, MRPL57, PHB2, NAT10, GTF2E1, PRPF6, LSM3, STRAP, ALG2, CPSF3, MMS19, RPN1, RPL34, THOC3, TNPO3, HYOU1,
TMA16, NOP14, URI1, HNRNPL, PSMG2, HARS2, KAT8, XRCC5, RPP40, TRAIP, RBM14, SART3, ESF1, BRIX1, CIAO1, CSTF3, C19orf53, MRTO4, YJU2B, PTCD3, AQP7, THOC5, SNW1, RPLP2, DMAP1,
SMG6, EIF4G2, TBL3, HAUS3, SMC4, PPP1R2, MAD2L2, RBM17, RPS25, PRMT1, PSMD11, RPS12, TOE1, RBM8A, RPS23, TUBGCP4, COG3, MRPL45, UFD1, HNRNPM, MRPL38, SNRNP35, NUP205, PSMG3, TTI1,
NRDE2, PSMD1, CDC40, YPEL5, COPS8, EIF2B1, DCTN5, CEBPZ, PPAN, TAF7, RPF2, TTK, PCID2, NDUFB7, AARS2, H2BC11, PDCD11, RPP14, MED22, WDR73, EARS2, TSG101, INTS7, CENPA, HEATR1,
SAP18, TUBGCP3, RBBP5, IARS2, NDUFB3, GEMIN4, STX5, NDUFB10, MRPS23, KIN, NUP107, RPS17, DDX51, CIAO2B, RPP30, PELO, NHLRC2, RPL26, PAM16, TANGO6, HAUS8, SMC3, CNIH4, WDR3, SYF2,
DDOST, PET117, PES1, PI4KA, TRAPPC4, PRPF40A, PAF1, STX18, EEF1A1, NUP160, POLR2H, RIOK1, NXF1, KIF18A, PSMG1, VPS41, GMNN, ACTR6, RFC5, MRPL54, ELP6, PRPF4, EIF2B4, EXOSC2, RPS3A,
DAP3, BOP1, CRLS1, VPS28, CUL1, PSMD12, GNL3, HECTD1, ANKRD20A2P, CTNNBL1, SYS1, NDUFB6, EXOSC7, NRBP1, RBMXL1, GTF2H4, DMAC1, MRPS14, NDUFB4, SUGP1, CENPT, ERCC2, TBCC, BANP, ATR,
GINS4, TRAPPC8, RRS1, NDUFA9, CDK11A, TMEM258, RPUSD4, HMGCS1, ANAPC1, SDAD1, RBM28, VPS13D, ELAC2, SHQ1, ARMC7, TTC1, MCM6, EIF2B5, ESS2, RBM19, NOL6, DNAAF10, USP8, GRSF1, ARCN1,
UTP3, CLUH, POLD2, NUBP1, EIF4A3, PHAX, CCT8, FEN1, MIS12, MRPL32, MRPS35, JAZF1, NDUFAF3, RTF2, PLRG1, TAF5, RPL6, SUPT16H, GPN3, EXOSC10, PPP1R15B, QRSL1, GLE1, MRPS34, NUDC,
GEMIN6, NFYC, IBA57, TIMM44, NCAPD2, TPT1, UBC, AP2S1, NUCLEOLIN, MRPL20, BANF1, SNIP1, EP400, ATP6V1E1, PGD, GLRX5, TGS1, RPL36, TARDBP, NOP16, POLR2F, SSBP1, SMARCB1, ST20-MTHFS, MED26,
MRPS11, NOB1, PKM, INTS3, PPP1R8, MED17, ZC3H8, WDR7, COPZ1, LARS2, NUP153, FARS2, MRPL34, PYROXD1, CDIPT, MED6, SMN2, MRPL55, ATP5ME, MRPS16, DNM1L, MPHOSPH10, CMTR1, SFSWAP, KCMF1,
MED18, DDX21, ATP6V1H, UPF1, LENG8, TPR, FOXD4, TPI1, SPCS3, SPRTN, ZNF207, PPIL4, TICRR, MRPS5, RPS15, CENPH, MNAT1, RPE, TINF2, NOL7, POLRMT, PPIL2, NDOR1, PSMB1, CMPK1,
MIPEP, NUP62, NVL, UBE2N, POP1, SASS6, EIF2B2, RPL37A, GRWD1, MFAP1, ABCF1, SCFD1, AQR, SF3B2, SRSF10, MRPS18B, NUP214, PLK4, NDUFA2, DIS3, ENO1, NDUFA6, CCT5, MRPL35, MED9,
UBAP1, SUMO2, RFC4, FIP1L1, SMG5, RGPD6, DNAJC8, NDUFB8, PARS2, RPS2, MRPL12, GTF2E2, RPS5, ELP5, IPO9, GINS3, MRPS22, DSN1, PGS1, YEATS4, VMP1, ISCA2, TICAM2, NAPA, FMC1-LUC7L2,
SNF8, COPS2, RBM42, MRPS25, YEATS2, MRPL53, TIMM13, NPLOC4, DDX18, NOP53, TFIP11, EBNA1BP2, EIF4E, IFITM3, RNPS1, LARS1, SNRNP40, TUBGCP5, NFYB, PSMC4, NRF1, SKP1, CPSF2, ACTR10, HIRA,
MEPCE, ATP5F1E, USP37, SNRPB2, TSEN2, NHP2, TUBA1C, DDX5, PPP6C, TBCA, NDUFAF7, NAA35, ARF4, CDK4, SRCAP, MRPL36, RBBP4, MAT2A, WDR46, ELP3, RPL38, EXOC3, HMGB1, RPTOR, MVK,
C9orf78, CIAPIN1, DDX11, SEM1, XPO5, PDAP1, FARSA, URB2, LTV1, ACTR1A, TERF2, KAT5, RPSA, NUP98, RRN3, POLR3D, ZCRB1, TFRC, MRPL28, PPP1R7, RAD51, BCS1L, RRP15, MRPS31, METAP1,
LSG1, ACIN1, FAM86B1, EEF1G, MBTPS1, AAMP, VPS18, PNKP, AHCY, SLC25A3, RTEL1, GTF2H1, MED21, UTP18, SGO2, COX5B, TEX10, RBBP6, ATP6V1D, SRRT, INTS15, CCDC174, ANAPC5, DHX16, TWNK,
PPP1R11, MRPL2, TFAP4, DHX9, TBCD, ZNF236, POLR1E, FASTKD5, RPL7L1, DDX39B, DPH3, NUBP2, DNAJA3, OPA1, EXOSC3, ELL, CHTF8, KDM2A, SPDL1, AK6, TRUB2, AKIRIN2, MRPL37, COX10, SNAP23,
SNRNP48, MRPS10, CPSF6, PSMD2, AFG2A, HAUS4, UTP23, EIF6, RPL15, TSPYL5, DCTN2, NAA25, MAGOH, BARD1, DDX42, CDC73, WTAP, LSM4, COA7, PPP2R2A, EIF4G1, SEC61G, FNTA, BUB1, GJA3,
ZC3H18, SRSF6, HUS1, TFB2M, MRPS21, TRAPPC5, ICE2, ATP6V1C1, HSCB, MFN2, INTS13, ZNF407, MED7, NOP9, TYMS, ACTR2, CHMP3, ARGLU1, ATL2, ALG14, RPL28, PLA2G10, POLR3C, PSMC1, NDUFV1,
CDK2, LSM5, PPRC1, ACTR8, NUP54, ANAPC13, SRP72, RBM48, ADSL, IRS2, UROD, TIPIN, NDUFC1, MRPS24, RPS7, NOL8, DENR, ZNG1B, DDX59, ISCA1, PDCD7, USP7, ZNF676, RRP7A, TRA2B,
SNUPN, RCC1L, MED10, PPP4C, PPA1, TLN1, ZNF559, EFL1, PRORP, WDR70, ATP5F1C, SNAPC4, TAF8, EXOSC9, RPAP3, CSNK1A1, SRP68, MRPL17, ELP1, VARS2, TOPBP1, INTS10, BRCA1, HMGCR, MRPL24,
CLSPN, MRPL27, GTF2F2, CCND1, PIK3C3, TADA1, ZNHIT6, BCLAF1, OSTC, KRABD5, PRPF3, MRPL23, GTF2A1, TTC4, PTPN23, FXN, GAK, BUD13, COG2, EIF3F, RPL29, DDX27, HAPSTR1, NDUFA10, CINP,
EXOC4, WDR33, GABPA, NDUFS7, VPS33A, SMNDC1, NPAT, PPP1R12A, POLR1H, ING3, COX17, TSEN54, YTHDC1, PCYT1A, NAA20, RTCB, ZNF217, RMI1, TSFM, TOMM20, NDUFAB1, MRPL1, KNL1, TAF1B, MRPL41,
POLR1F, NUP35, NSMCE1, GMPPB, VMA22, TP53RK, TRMT10C, UQCRH, FOXRED1, ZNF574, FAM32A, TELO2, NSUN4, LSM6, SOCS3, FECH, PREB, NFE2L2, EIF3D, CCT6A, BRF1, PGAM1, CHORDC1, UQCRB, GOSR2,
NDUFV2, EIF3H, SKP2, SART1, INTS8, RPN2, E4F1, METTL3, NOM1, ADAT2, EXOC1, LENG1, CENPC, COQ4, NDUFAF4, UFM1, DNAJC11, MRPL22, NOC2L, RIOK2, CDC42, SLC2A1, ATP5MF, COX19, NUP155,
PNN, ERAL1, NOL11, CTPS1, TAF1A, ZBTB35, NDUFS2, CNOT1, NELFA, ORC4, METAP2, INO80, MCMBP, NDUFB9, MED19, MIIP, TIMMDC1, ZFC3H1, CWF19L2, POP4, SMC6, UBA52, RRP1, GFM2, ISG20L2,
FNTB, DDX23, PTBP1, INTS14, RARS1, ATP5PB, GTF2H3, MRPS30, COX15, RPUSD3, POTEG, VIRMA, CEP131, MOCS3, DCTN3, UBE2D3, CEP192, DOHH, CNN2, MYBBP1A, EIF2S2, PRKRIP1, CCAR1, AP2M1, SMARCA4,
NAF1, COQ2, NOL12, DDX24, DR1, NCAPH, RPS21, PWP1, NUDCD3, GEMIN7, TRMT5, ALG1L1P, UTP11, HNRNPU, EEF1B2, RPAP2, SURF6, SKA1, PPP2R3C, ACLY, NSMCE3, MRPL44, U2SURP, RTRAF, BRAT1,
PSMD8, MRPS9, EEF2KMT, TGIF1, STIL, TBCE, CWC25, POU5F1B, MRPL13, H2BC13, ATP5F1A, PTCD1, ZBTB17, GGTLC2, CEBPB, INTS6, PITRM1, EIF4B, SRFBP1, PPIE, ANAPC10, MRM2, CBLL1, RPLP1, RBAK-RBAKDN,
WDR83, TSC22D2, CFAP20, USF2, UBE2H, RTTN, NELFE, TPRKB, REXO2, OTOP1, TKT, TXNL4B, CLPP, PTPA, ZNF492, NDUFAF1, GFER, EMC3, YBX1, ORC3, TADA3, SRP19, SKIC8, COX4I1, MRPS18C,
COASY, TOP1, TAF2, ZNF816-ZNF321P, EWSR1, RAD1, REV3L, NDUFA5, EMC7, MCM3, DCTN4, INS, CRKL, AURKAIP1, SF3B6, MRPL3, PFN1, SULT1E1, HMGN2, GALP, SSBP3, USP39, WDR26, TUBGCP6, ILF3,
SP1, ZC3H11A, MRPL51, TIMM23, KTI12, COQ7, TAF6L, PPP1CB, RTF1, EXOSC1, FTSJ3, FAM25G, NDUFAF8, HGS, MRPL40, OR4F4, INTS2, BDP1, ZNHIT3, CSDE1, COP1, NELFCD, BTF3, RFC1, PSME1,
PPY, DDX6, NBAS, ALYREF, MCL1, PRPF39, IFITM2, KRTAP4-2, CDCA3, SPDYE2, GET3, DDX52, TRNAU1AP, TMED2, DNMT1, SRF, EIF1, CEP43, NDUFC2, RSRC2, ORC1, DYNLL1, RAD51D, ELOC, ECSIT,
MYBL2, NUP37, TACC3, LCE1C, TAF1D, RPS27, TADA2B, C1QBP, VPS51, TAF10, SMARCE1, DDX20, DDX46, MED29, HYPK, RAB10, UBR5, ORC5, TTF2, CCNK, NOTCH2NLA, DCTN1, GBF1, NDE1, RNF20,
RANBP2, JMJD6, SNRPA, MRPL50, NPEPPS, VEZT, MRPL47, TADA2A, NPM1, COX5A, SAMM50, NUDT4, NDUFA3, CTR9, BRD2, NFU1, RAB7A, NDC1, CEP85, COX11, MED27, BIRC6, CLASRP, MED25, AATF,
PPIH, MRPL46, COQ5, GTF3C5, OR1D2, HSPA14, TIMM9, CRAMP1, MED20, MRPS2, DDX28, ZNF253, MYO1H, GTF3C2, NDUFS3, SERBP1, ANLN, MZT1, UQCR10, STX4, TMX2, UTP25, GAR1, KPNA6, BTBD9,
TFAP2C, GOLGA6A, TEFM, PEDS1-UBE2V1, 729574, UBA5, RPS19BP1, GOLGA8K, LRRC37B, ACACA, EMC1, TCOF1, RNF14, VMA12, SETD2, GET1, SMG7, GTF3C6, RPF1, PPARGC1B, HSPE1-MOB4, SPCS2, MYADM, GTF3C1, GOLGA8N,
ALG1, ATP5PO, MRPS26, LRRC37A3, IGF1R, PRP4K, AGAP6, TSEN34, ILF2, SLC35B1, RREB1, GMPS, NDUFS8, URM1, NSRP1, CPOX, MTRF1L, DIDO1, PABIR1, H2BC4, GTPBP8, HDAC3, CCNL1, GON4L, POLR3E,
CCT7, HSF1, PTDSS1, MED28, PPIA, SDHD, MOG, MPHOSPH6, NFYA, COX6C, PDPK1, PIK3R4, MRPS18A, NKAPD1, DHFR, ZNG1C, ATP5PF, PYM1, PDSS1, PFDN5, COA5, TFDP1, TEN1, DIMT1, UQCRQ,
MTERF4, SPTLC1, INTS12, CAB39, HAMP, THG1L, OR7A10, SEC63, NBPF3, ATRIP, CCDC12, ERCC3, ZCCHC9, MRPL30, TUBB8, RGP1, METTL17, SLC39A10, GADD45GIP1, VPS4A, MICOS10, RCOR1, SETD1A, OR5K2, COX18,
LSM10, SCO1, MRPL58, UXS1, TAF12, SUGT1, C1D, KDM8, PRODH2, OR4F21, MED31, ZNF254, RRAGA, PRDM10, SPRR2G, FERMT2, GTF2F1, SUPT20H, UNC50, YAE1, TRAF2, LAMTOR3, LSM11, GTF2H2C, H2AC4,
DDX19B, MTG1, NPIPA1, POP7, SRRM2, MRPS27, CEP135, CAP1, SMAD6, RPP38, UBE2C, NUP50, WAC, NDUFB5, KANSL1, HSP90B1, PDSS2, PARN, GSTT2B, CHMP4B, SIN3A, CBLN1, MRPS28, RPL36AL, MRPL19,
DLD, HSD17B12, LAMTOR4, RPL41, LIAS, CUL3, SRP9, WBP1L, MTRNR2L8, ZC3H13, H2BC14, ATF4, KCNE2, ESPN, GSDMA, KRT17, PTPMT1, GCN1, SLBP, CAND1, ADAT3, CHCHD1, APC, SPAG5, ANKRD49,
DHX36, DET1, PNISR, ARGFX, FSAF1, COX6B1, NDUFB2, H2BC6, CAMKK2, CHMP7, CDC26, MRGBP, OR2M3, ARFRP1, SDHAF2, RNF8, CNOT9, ACTR1B, ZNF442, CNOT2, MRM3, PPAN-P2RY11, LIPT1, TRPM7, FDX1,
TMEM242, BNIP1, ZC3H4, HLA-C, PCNX3, GLMN, KRTAP5-7, FAF2, TUBB3, CFDP1, PPME1, RNF40, RAC1, ARPC4, FASN, THAP11, TMEM184A, PALB2, DPY19L2, POMP, OGFR, ZRANB2, SAP130, CXXC1, CENPL,
GGNBP2, SUCO, SINHCAF, HOXD13, MAX, KANSL2, DPH2, CCDC9, JUNB, SYNCRIP, ARPC2, DICER1, RNF31, PCNT, CCP110, CD2BP2, MCRS1, PCM1, RIF1, MALSU1, KIF2C, CCDC59, BCAS2, CHTOP, RHEB,
PYURF, HSD11B1L, FOXM1, DNLZ, BCCIP, FDX2, VPS72, MST1, MIMS1, ATXN10, CTC1, RBM33, FOXD4L6, SREBF1, ELP2, POM121, TIMM22, PRAMEF17, CDC25B, STAT5A, DPH6, UFL1, EXOC5, RPRD1B, MYH9,
CPAMD8, RUMY2, DDX1, BCL2L1, LSM12, FAM133B, CCDC6, NDUFAF5, GTF2H2, RNF4, ANKRD36, PFDN4, RPL30, PNO1, RPL17-C18orf32, REV1, ATP6V0D1, SEPHS2, PCED1B, ZNF468, TFB1M, PPP1CA, TRIT1, ZNF273, NPIPA5,
STON1-GTF2A1L, CARD10, MRPS17, MRE11, ZBTB7B, KRT6A, ELOA3BP, TRIM49C, OSBP, TCERG1, ARPC3, ABHD11, CENPE, NOPCHAP1, COG8, MPV17L2, ATXN7L3, OR7D4, GATC, DHX35, BRCA2, GPATCH1, GATB, MGA, TBP,
POLG2, WDR4, DDX19A, XPR1, PIK3CA, IFT70A, CTAGE9, CHMP1A, KMT2D, BAP1, PSME3, KATNB1, FOXA1, ZNG1E, DOLPP1, MBTD1, UBA6, SMARCD1, FUBP1, BCAR1, UTP6, TAF5L, KRAS, MRPL9, OR7A17,
CIRSR, E2F6, IRF2BP2, ACOT12, UPF3A, TPP2, TIMCC, PTK2, FGF10, ATG9A, TVP23C, STRN, WDR1, OR11H1, NOS1AP, H2AZ1, CARM1, SH3RF2, OGDH, USP10, VAC14, XRCC1, WDR24, NUDT16L1, EPC2,
PDS5A, TNPO1, EMC4, NOLC1, MRPL48, OR2T3, HMBS, H2AX, TEDC1, NDUFA13, STRIP1, RAC3, PGPEP1, WASHC3, H3C13, KLC2, NME6, H3-3A, MAP2K7, MARCHF5, THAP12, CPNE7, DUSP28, DSCR4, SP9,
NSMCE2, NUMA1, ZNF317, TSLIG1, BET1, TNNT2, COG4, MED15, TAF13, FANCF, TUFM, CACNB3, HBS1L, TUBA1B, PRRC2A, SPATA31G1, RFFL, PDK2, PPP4R2, PPL, SDC1, PDCD6, EPN3, HEMK2, PRPF18,
FNBP4, MEX3A, TIMM29, SIGLEC14, TRMT6, BLOC1S3, TSSK3, ZFP69B, CDK6, OXA1L, STIMATE-MUSTN1, RRAGC, MIX23, C1QTNF4, ASF1B, MBD3L2, MTRFR, UBE4B, CFD, DPM2, EAF1, GPAT2, CHGA, DPY30, HNRNPA1L2,
CSH2, MT2A, DERL1, ASPM, MRPS15, VPS35, CCDC77, EIF3J, COQ6, SET, LCE2A, TUBA1A, DDTL, CENPX, NGRN, TUBB1, PKN2, DLG1, COX16, RGPD2, ANKRD52, MIOS, TEPSIN, PARL, RAD51C,
LINC03124, KLHL11, ATP5MG, EXTL1, RANBP3, SLC7A5, SLC35G3, SLC9B1, RTN4IP1, PDE12, EDAR, KRTAP10-9, RBX1, KPNA2, ZSCAN20, HNRNPR, SEC16A, VRK1, RPL13A, RRP9, WDR25, COA3, RINT1, ABT1, CREBBP,
PRAMEF6, RBFA, PRAMEF5, SARNP, GTF3C4, UBE2J2, PEF1, MACIR, BRPF1, OR1J1, ZNF335, CADM4, ENY2, LAMTOR2, ACTL7A, METTL1, SMAGP, ZNHIT1, ZNF763, CORO7-PAM16, SLC39A5, IL12RB2, H1-4, ABCG1, OR2T5,
MVD, FURIN, KRT10, PSD4, KBTBD2, EVA1C, POT1, UBALD1, CWC27, XRCC3, LINC02875, MAGOHB, RANBP1, MFN1, HCRTR1, ZNF99, ZNF593, VPS16, SDHB, EIF5AL1, SAMD4B, SLC4A7, YY1, GABPB1, SPATA31A6,
PDCD5, PUM1, TGIF2-RAB5IF, PSTK, UBXN4, TBC1D3B, SLC4A5, TEX101, LURAP1L, ZFP36L2, COG1, TMT1A, NFRKB, G3BP1, OR8D1, POGZ, WDR48, NBEAL1, NDUFS6, RABIF, FOXK1, CAPRIN2, NCKAP1, CTU2, CS,
GTPBP10, PPA2, XRCC2, SYVN1, FGFR1OP2, PRR22, SEC61B, SLC16A5, TUBA3D, OR7G2, OR1E2, CCNC, TMEM127, POLR1G, DROSHA, THOC6, STARD7, WHAMM, TUSC3, GTF2I, DLG5, SIVA1, MAEA, FBXO42, TUBE1,
PRODH, CYB5B, DNAJB6, CTDNEP1, HSPA8, ZNF629, SUN5, PXN, CBX1, SRPRB, TREML2, SDHA, CPAP, OR4A5, NBPF15, FUT2, TPTE, PEX1, HAUS2, H3-5, EXOC7, MAP1LC3A, ZNF692, H2AC20, LEO1,
LIN52, C12orf76, LAMTOR1, DRG1, NPB, LOC7795, CDH1, EPOP, KRT8
